Organism: Homo sapiens
Source: Harmonizome dataset LINCS L1000 CMAP Signatures of Differentially Expressed Genes for Small Molecules
Set type: small molecule perturbation
Association: gene-small molecule associations by differential expression of gene following small molecule perturbation
Measurement: gene expression by L1000 assay

Increased expression (62):
1060P11.3, ABCA8, ANKRD10, CA2, CAAP1, CCP110, CD9, CDC50B, CKB, CPB1, CYB5R1, DCN, DEPP1, DMD, DSP, ENPP4, EPB41L4B, FBP1, GSTZ1, H1-2, H2AC6, H2BC12, H2BC12L, H2BC5, HEPH,
HLA-A, HLA-B, HLA-C, IDO1, IER5, IFITM1, LGALS1, LRPPRC, MFAP5, MMP12, MYB, NID2, NXN, OAT, OLFM4, PDLIM3, PLAT, PLIN2, PTP4A1, PTP4A3, RCAN2, REG1A, REG1B, RGS4, SAT1,
SH3YL1, SLC26A3, SOX9, SPINT2, SULF1, THBS2, TMOD1, TPD52L1, TST, XIST, XK, ZNF423

Decreased expression (54):
AKR1B10, AKR1C1, AKR1C2, ALDH3A1, CADM1, CALR, CD24, CDH2, CDK14, CEACAM6, CXCL12, DEFB1, DHRS2, EFEMP1, EMP1, FBN2, FOLR1, HMGCS1, HMOX1, HOPX, HPGD, ID1, ID2, ID4, IGHD,
IGHM, IGKC, IGKV1-5, IGKV4-1, IGLJ3, KDM5D, LMO4, MAZ, MLLT11, MMP9, NEDD9, NETO2, PDLIM2, PLK1, PTN, RAB2A, RAD23B, RAP1GAP, RASGRP1, RFX5, RPL38, S100A11, SRSF1, TFPI, TNFRSF1A,
TRAC, TRBC1, TXN, YWHAE

Set: BRD-A11087911_-666_A549_6.0_h_10.0_um
